Organism: Homo sapiens
Source: CM4AI KOLF21J CRISPRi Gene Perturbation Atlas, Harmonizome

Up-regulated genes (192):
A1CF, ABCC12, ACOT12, ADAT3, ADGRF1, ADTRP, ALDOB, AMH, ANKRD22, ANKS4B, ANKZF1, ARHGEF6, ARR3, ASB17, ASCL5, ASMT, ATP1A4, ATXN7L3, AVPR1B, BCAS1, C10orf90, C15orf40, C19orf73, C1orf146, C1QTNF4,
C3AR1, CABP4, CABP7, CALHM5, CBS, CCDC178, CD101, CD1D, CDK14, CFI, CHRNG, CIMAP1D, CISH, CLCNKB, CNTFR, CRTAM, CRYGN, CSF2RB, CXCR2, CYP27B1, CYP4A11, DEFB108B, DPRX, DRD3, DYNC1LI2,
EGR3, EIF2B2, EPX, ERFL, EXOSC6, FADS6, FAM222A, FATE1, FBXO39, FCAR, FCHSD2, FOXC2, FRS3, FZR1, GCKR, GLT6D1, GNE, GPR33, GPT, GRB10, GRM6, GSDMB, H2BC11, H3-5, HEPHL1,
HMCN1, HMGCS2, ICAM5, IDI2, IGIP, IHO1, IREB2, KCNK3, KCNMB1, KIF20B, KLF1, KLF17, KLHL33, KLHL6, KLK2, KLK5, KLRF1, LACTBL1, LAMB3, LPO, LRRC24, LRRC46, LRRC61, LRRC73, LY6K,
MAB21L4, MAP3K7, MRPL11, MYEOV, NAA11, NCAN, NCBP1, NKAIN3, NME6, NSG2, NT5DC4, NTN5, NUTM2F, NXPH3, OLR1, OR10A2, OR56A5, OSBPL1A, OTP, PADI1, PADI3, PBOV1, PCDHAC1, PCDHB13, PCGF6,
PDE1A, PDGFD, PHOX2A, PLCD4, PLGLB2, PNMA6A, POLR1C, PPIB, PPP1R21, PROX2, PRPH2, PRR4, PTGER1, PTGER2, RAB39B, RAD21L1, RAD51AP2, RAP1B, RAPSN, RNASE8, RNF133, RNF40, RTL5, SASH1, SAXO3,
SDSL, SEMA3A, SGCG, SH3GL1, SHC4, SLC17A6, SLC39A4, SLC7A1, SNX6, SPAAR, SRPK2, SYT16, TAFA3, TESPA1, TICAM1, TIMD4, TIPE2, TJAP1, TLR8, TMEM235, TMEM82, TMPRSS5, TNFRSF14, TOM1L2, TP73,
TPBGL, TPO, TSPAN8, TUBA3D, TUBB8, UGT2A1, UPB1, VAV1, VAX2, VWC2L, WNT10B, ZGRF1, ZNF365, ZNF492, ZNF587B, ZNF726, ZNF786

Silenced gene: HNRNPA0
